Organism: Homo sapiens
Source: Harmonizome dataset LINCS L1000 CMAP Signatures of Differentially Expressed Genes for Small Molecules
Set type: small molecule perturbation
Association: gene-small molecule associations by differential expression of gene following small molecule perturbation
Measurement: gene expression by L1000 assay

Increased expression (92):
- S100P (S100 calcium binding protein P)
- TXNRD1 (thioredoxin reductase 1)
- CA2 (carbonic anhydrase 2)
- GAGE3
- F13A1 (coagulation factor XIII A chain)
- IFRD1 (interferon related developmental regulator 1)
- IL1R2 (interleukin 1 receptor type 2)
- RGS5 (regulator of G protein signaling 5)
- NQO2 (N-ribosyldihydronicotinamide:quinone dehydrogenase 2)
- KRT6B (keratin 6B)
- NIBAN1 (niban apoptosis regulator 1)
- PERP (p53 apoptosis effector related to PMP22)
- CPE (carboxypeptidase E)
- 1060P11.3
- HSPA6 (heat shock protein family A (Hsp70) member 6)
- HSP90AB1 (heat shock protein 90 alpha family class B member 1)
- ETNPPL (ethanolamine-phosphate phospho-lyase)
- KRT6A (keratin 6A)
- CLDN8 (claudin 8)
- TUBB2A (tubulin beta 2A class IIa)
- KLF4 (KLF transcription factor 4)
- INHBA (inhibin subunit beta A)
- C6orf62 (chromosome 6 open reading frame 62)
- MKNK1 (MAPK interacting serine/threonine kinase 1)
- ABHD4 (abhydrolase domain containing 4, N-acyl phospholipase B)
- CDKN1A (cyclin dependent kinase inhibitor 1A)
- MMP1 (matrix metallopeptidase 1)
- HSPB1 (heat shock protein family B (small) member 1)
- MAFB (MAF bZIP transcription factor B)
- AKR1C1 (aldo-keto reductase family 1 member C1)
- CD163 (CD163 molecule)
- CD86 (CD86 molecule)
- AKR1C2 (aldo-keto reductase family 1 member C2)
- HBB (hemoglobin subunit beta)
- KRT17 (keratin 17)
- NTRK2 (neurotrophic receptor tyrosine kinase 2)
- ANKRD11 (ankyrin repeat domain 11)
- MAOA (monoamine oxidase A)
- TFAP2A (transcription factor AP-2 alpha)
- BTG3 (BTG anti-proliferation factor 3)
- S100A2 (S100 calcium binding protein A2)
- DUSP1 (dual specificity phosphatase 1)
- CBS (cystathionine beta-synthase)
- TSC22D3 (TSC22 domain family member 3)
- FMO3 (flavin containing dimethylaniline monoxygenase 3)
- MMP12 (matrix metallopeptidase 12)
- FHL1 (four and a half LIM domains 1)
- SFN (stratifin)
- GADD45A (growth arrest and DNA damage inducible alpha)
- CD14 (CD14 molecule)
- DNAJB1 (DnaJ heat shock protein family (Hsp40) member B1)
- CLEC2B (C-type lectin domain family 2 member B)
- ITGBL1 (integrin subunit beta like 1)
- HBE1 (hemoglobin subunit epsilon 1)
- SH3BGR (SH3 domain binding glutamate rich protein)
- TNNT1 (troponin T1, slow skeletal type)
- SGK1 (serum/glucocorticoid regulated kinase 1)
- HSPA1A (heat shock protein family A (Hsp70) member 1A)
- GCLM (glutamate-cysteine ligase modifier subunit)
- UFD1 (ubiquitin recognition factor in ER associated degradation 1)
- RTN1 (reticulon 1)
- PXDN (peroxidasin)
- KLF9 (KLF transcription factor 9)
- MAN2A1 (mannosidase alpha class 2A member 1)
- DDIT4 (DNA damage inducible transcript 4)
- SPARC (secreted protein acidic and cysteine rich)
- ADM (adrenomedullin)
- PALLD (palladin, cytoskeletal associated protein)
- DST (dystonin)
- ATF3 (activating transcription factor 3)
- SP140L (SP140 like nuclear body protein)
- PHKG2 (phosphorylase kinase catalytic subunit gamma 2)
- GULP1 (GULP PTB domain containing engulfment adaptor 1)
- ASPN (asporin)
- ZFP36 (ZFP36 zinc finger CCCH-type)
- SAT1 (spermidine/spermine N1-acetyltransferase 1)
- JUN (Jun proto-oncogene, AP-1 transcription factor subunit)
- GPNMB (glycoprotein nmb)
- DNAJB4 (DnaJ heat shock protein family (Hsp40) member B4)
- SLC7A11 (solute carrier family 7 member 11)
- DDIT3 (DNA damage inducible transcript 3)
- NUPR1 (nuclear protein 1, transcriptional regulator)
- SULF1 (sulfatase 1)
- ZBTB16 (zinc finger and BTB domain containing 16)
- KRIT1 (KRIT1 ankyrin repeat containing)
- CTH (cystathionine gamma-lyase)
- KRT5 (keratin 5)
- IGFBP5 (insulin like growth factor binding protein 5)
- GLUL (glutamate-ammonia ligase)
- SRGN (serglycin)
- WARS1 (tryptophanyl-tRNA synthetase 1)
- HMOX1 (heme oxygenase 1)

Decreased expression (98):
PIP4K2B, PLAC8, AURKA, SLC16A3, ATP1B1, ERBB2, MRPL12, MARCKSL1, SEPTIN9, PAFAH1B3, RUBCNL, RARRES1, PTCH1, P3H4, SFRP1, LPCAT1, BRD3, SLC35F2, NME1, MRPS16, PRMT1, TSPAN8, FABP7, TGFBR2, NPY,
CCL2, SRSF7, CARHSP1, IGFBP3, SPINT2, PSMG1, TIMM13, PLPP2, JPT1, ESR1, CSK, CCNF, PRDX2, SOX4, MRPL57, TM4SF1, B3GNT1, MDK, CDC25B, B4GALT5, MYCBP, PRSS2, FABP5, MGLL, MYC,
TPD52, AMD1, SLPI, NFIB, CANT1, RPIA, LAMP1, CD320, CTSC, TFPI2, DOK4, BIRC5, CDKN1B, DUSP6, SCAND1, PRSS3, ENDOD1, ARL6IP5, ERLIN1, TLE1, COA3, SLC39A4, TSPAN3, LY6E, PEBP1,
CYB561, HMGA2, HOXA10, NSG1, DAG1, PSENEN, LGALS3BP, GPX1, PCGF2, MLEC, RPN2, KAZN, PROM1, COX8A, PRKCZ, CDC20, MET, GTF3A, CYBA, GSTP1, FAM216A, IGFBP4, NFKBIA

Gene list: BRD-K88510285_B675700.cdx_SW948_6.0_h_0.04_um
